Organism: Homo sapiens
Source: Harmonizome dataset Tahoe Therapeutics Tahoe 100M Perturbation Atlas
Set type: drug perturbation
Association: gene-drug perturbation associations by differential expression of gene following drug perturbation
Measurement: gene expression by RNA-seq

Increased expression (100):
GDA, EFNA5, CDH11, MCL1, SAMD4A, DST, ASPH, ELL2, EEF2, NAMPT, SPTBN1, HNRNPA1, PGK1, FLNB, LAMC1, NPM1, ITPRID2, CRIM1, SFTPA2, USP9X, EPB41L3, TRIO, ADGRD1, ADAMTS6, MYH9,
MYOF, CYP1B1, TXNRD1, TM4SF1, PDLIM5, HSPA8, GPRC5A, DYNC1H1, TBC1D8, GRAMD1B, SRGAP1, LIMCH1, ERRFI1, HERC4, PRRC2C, EEF1A1, TNPO1, PDIA6, MKI67, STC2, NPAS2, PYGL, AVL9, APP, BMERB1,
CANX, TFPI2, PCBP3, RPH3AL, CD109, HSP90AB1, CSNK1A1, PJA2, SPTAN1, NDRG1, YWHAE, HNRNPU, OGA, TPM3, CFLAR, ANKRD36, SFPQ, DDIT4, SOD2, ENAH, BCAR3, ERBIN, EIF1, ARHGAP29, HIF1A,
PPFIBP1, NIBAN2, PRRC2B, IGF1R, STC1, KIF5B, CUL3, DCBLD2, GIGYF2, AKT3, RPL3, IGF2BP3, ITGB1, SDCCAG8, ANKRD28, TGFBI, BNIP3, LDHA, BZW1, KDM3A, GALNT2, PLCB4, CTSC, MAFK, TRIP12

Decreased expression (100):
GAPDH PDE4D HSP90B1 HSP90AA1 RPS6 NALF1 PSD3 FTL RPLP1 TMSB10 CD55 HSPA5 TPT1 P3H2 FN1 VIM PTMA PRKN P4HB LSAMP PLEKHA5 COL5A2 RPS23 HILPDA DPP10
RPLP0 PLCB1 RPL19 RPS24 POTEF RPS8 RPL35A RPL9 RBMS3 VDAC1 WSB1 SEMA3A NUCKS1 RPL37A GNAS RPS19 RPL12 SLC39A8 RPS14 CALM1 RPS25 S100A10 RPS16 IL6 FNDC3B
SRGN PKM RPLP2 PDE3A CITED2 RPL28 EIF4A1 EGR1 SMYD3 TUBA1B CADM2 RPS29 B2M IGFBP3 MAP4K4 RGS2 PCDH15 PALLD MAP7 RPL31 RPL13A RPL27 PRKD3 PDIA3 WARS1
HSPD1 ANTXR1 RPL39 ACTG1 RPL34 NBEAL1 LMNA KIAA0825 IER3 RBPJ HLA-B RPL38 TTC28 PFN1 ERC2 RPS15 UBC ERO1A ITPK1 WDR45B SCN3A RPL36A MAGT1 SPOCK1 S100A6

Gene set: Ataluren_NCI-H460
Ataluren perturbation in NCI-H460 cell line (Tahoe Therapeutics)
